# CPC013 MCF7 6H-hy-50940-10.0

Organism: Homo sapiens
Source: Enrichr library LINCS L1000 Chem Pert
Set type: genes differentially expressed after treatment with a drug or compound
Resource: https://clue.io/

Up-regulated or higher (105):
- AAK1 (AP2 associated kinase 1)
- ACSBG1 (acyl-CoA synthetase bubblegum family member 1)
- ADCK2 (aarF domain containing kinase 2)
- ADCY9 (adenylate cyclase 9)
- ADCYAP1 (adenylate cyclase activating polypeptide 1)
- ADRA1A (adrenoceptor alpha 1A)
- ALPG (alkaline phosphatase, germ cell)
- AP2B1 (adaptor related protein complex 2 subunit beta 1)
- APOA1 (apolipoprotein A1)
- ASS1 (argininosuccinate synthase 1)
- ATP6V0A1 (ATPase H+ transporting V0 subunit a1)
- ATP6V0A2 (ATPase H+ transporting V0 subunit a2)
- ATXN10 (ataxin 10)
- BABAM2 (BRISC and BRCA1 A complex member 2)
- BAHCC1 (BAH domain and coiled-coil containing 1)
- BBIP1 (BBSome interacting protein 1)
- BRD4 (bromodomain containing 4)
- C1orf56 (chromosome 1 open reading frame 56)
- CCDC7 (coiled-coil domain containing 7)
- CCND2 (cyclin D2)
- CD55 (CD55 molecule (Cromer blood group))
- CDV3 (CDV3 homolog)
- CFH (complement factor H)
- CLEC10A (C-type lectin domain containing 10A)
- CLOCK (clock circadian regulator)
- CNOT1 (CCR4-NOT transcription complex subunit 1)
- CNPPD1 (cyclin Pas1/PHO80 domain containing 1)
- COLGALT2 (collagen beta(1-O)galactosyltransferase 2)
- COPE (coat protein complex I subunit epsilon)
- COPZ1 (coat protein complex I subunit zeta 1)
- CPNE6 (copine 6)
- CTRB2 (chymotrypsinogen B2)
- CUL4B (cullin 4B)
- DDX28 (DEAD-box helicase 28)
- DICER1 (dicer 1, ribonuclease III)
- DNPH1 (2'-deoxynucleoside 5'-phosphate N-hydrolase 1)
- DPM2 (dolichyl-phosphate mannosyltransferase subunit 2, regulatory)
- DPT (dermatopontin)
- DPY19L2P2 (DPY19L2 pseudogene 2)
- DTNA (dystrobrevin alpha)
- EID1 (EP300 interacting inhibitor of differentiation 1)
- F3 (coagulation factor III, tissue factor)
- FEN1 (flap structure-specific endonuclease 1)
- FLAD1 (flavin adenine dinucleotide synthetase 1)
- GJD2 (gap junction protein delta 2)
- GNG5 (G protein subunit gamma 5)
- GPRASP3 (G protein-coupled receptor associated sorting protein family member 3)
- GSTK1 (glutathione S-transferase kappa 1)
- HAX1 (HCLS1 associated protein X-1)
- HBB (hemoglobin subunit beta)
- HEXB (hexosaminidase subunit beta)
- HNRNPA3 (heterogeneous nuclear ribonucleoprotein A3)
- ID3 (inhibitor of DNA binding 3)
- ID4 (inhibitor of DNA binding 4)
- IDH2 (isocitrate dehydrogenase (NADP(+)) 2)
- IER3IP1 (immediate early response 3 interacting protein 1)
- IFNA14 (interferon alpha 14)
- IGF2R (insulin like growth factor 2 receptor)
- IGFALS (insulin like growth factor binding protein acid labile subunit)
- IGSF3 (immunoglobulin superfamily member 3)
- IL16 (interleukin 16)
- IL22RA1 (interleukin 22 receptor subunit alpha 1)
- IMPG1 (interphotoreceptor matrix proteoglycan 1)
- ITGA2B (integrin subunit alpha 2b)
- ITGB4 (integrin subunit beta 4)
- JPH3 (junctophilin 3)
- JUN (Jun proto-oncogene, AP-1 transcription factor subunit)
- KCND3 (potassium voltage-gated channel subfamily D member 3)
- KCNQ1 (potassium voltage-gated channel subfamily Q member 1)
- KIF22 (kinesin family member 22)
- KIR2DS3 (killer cell immunoglobulin like receptor, two Ig domains and short cytoplasmic tail 3)
- KNL1 (kinetochore scaffold 1)
- KNOP1 (lysine rich nucleolar protein 1)
- KRT4 (keratin 4)
- KRT5 (keratin 5)
- LILRB3 (leukocyte immunoglobulin like receptor B3)
- LOX (lysyl oxidase)
- MAPRE3 (microtubule associated protein RP/EB family member 3)
- MLNR (motilin receptor)
- NEU2 (neuraminidase 2)
- NOP14-AS1 (NOP14 antisense RNA 1)
- NRG1 (neuregulin 1)
- NTRK2 (neurotrophic receptor tyrosine kinase 2)
- OGT (O-linked N-acetylglucosamine (GlcNAc) transferase)
- OLFM1 (olfactomedin 1)
- PHC1 (polyhomeotic homolog 1)
- PIP4K2A (phosphatidylinositol-5-phosphate 4-kinase type 2 alpha)
- PNLIPRP2 (pancreatic lipase related protein 2 (gene/pseudogene))
- PPP2R5D (protein phosphatase 2 regulatory subunit B'delta)
- PTMA (prothymosin alpha)
- PTPRC (protein tyrosine phosphatase receptor type C)
- RAB11FIP2 (RAB11 family interacting protein 2)
- RBMS1 (RNA binding motif single stranded interacting protein 1)
- RFX1 (regulatory factor X1)
- RGS9 (regulator of G protein signaling 9)
- SEC63 (SEC63 protein translocation regulator)
- SHTN1 (shootin 1)
- SNHG32 (small nucleolar RNA host gene 32)
- TBC1D1 (TBC1 domain family member 1)
- TFDP2 (transcription factor Dp-2)
- TGM2 (transglutaminase 2)
- TMEM161A (transmembrane protein 161A)
- TSSK2 (testis specific serine kinase 2)
- WWC2 (WW and C2 domain containing 2)
- ZKSCAN4 (zinc finger with KRAB and SCAN domains 4)

Down-regulated or lower (241):
AASDHPPT, ABCA5, ABCA6, ABCC2, ABCD2, ABCF1, ABLIM1, ACAA1, ACADL, ACAT1, ACTB, ADAM11, ADCK2, ADCY10, ADGRL4, AGRP, AICDA, AIPL1, AJAP1, AKT3, ALDOC, ANGPTL2, ANKRD27, ANKRD36BP2, ANXA5,
AOC4P, AP3S2, APLP2, AQP4, ARG2, ARHGAP25, ARHGAP32, ARID3B, ARID5B, ARIH2, ASAH1, ASB1, ASMT, ASXL1, ATP6V0A1, AUP1, AURKB, BABAM2, BASP1, BBS9, BIN3-IT1, BLOC1S1, BNIP3L, BSPRY, BTN2A1,
C3, C6orf120, CALCA, CALM1, CAMK1G, CAMKK2, CAPNS1, CASP10, CASP3, CAT, CCDC33, CCDC40, CCHCR1, CCKAR, CCL11, CCN2, CCNL1, CCNT2, CD3G, CD4, CD6, CD7, CD86, CDC25B, CDH1,
CELF2, CEP112, CHD3, CHTOP, CISD1, CKB, CLEC4A, CNIH1, COL6A1, COPE, COPS7A, CPN1, CRBN, CREB1, CREBBP, CREBZF, CROCC, CSH1, CTRL, CTSD, CUL4B, CYP20A1, CYP27B1, CYP4A11, DAG1,
DAP, DAXX, DCAF8, DCP1A, DDB2, DDR1, DDX4, DDX41, DEFB1, DENR, DEPDC5, DHRS2, DHX34, DICER1, DLEU1, DMAC2L, DNAH3, DNAJA3, DNAL4, DNALI1, DUS1L, DUS2, ECH1, EDA, EDNRB,
EED, EEF1D, EGFL6, ELF5, EML3, ENTREP3, ERAP1, ESRRA, F8, FAM13A, FBRS, FBXL12, FBXO9, FCHSD2, FFAR3, FGFR2, FKBPL, FLOT1, FOXH1, FPR3, FUBP3, FUT7, GJB1, GJC2, GK,
GNG11, GNPAT, GNPDA1, GOSR1, GOSR2, GPD2, GPR37L1, GRIK1, GSK3A, HADHA, HADHB, HAND2, HDGFL3, HEG1, HESX1, HFE, HIF1AN, HIKESHI, HOXD10, HR, HROB, HSPH1, HTATSF1, IARS2, ICAM1,
ICAM3, IGHM, ISOC1, ITPR1, JADE2, JMJD6, KHDC4, KIF14, KIF5C, KLF9, KLHL21, KXD1, LHX1, LIPA, LMO4, MAP2K5, MELK, METRN, MNAT1, MYRF, NALF2, NNT, NPC1, NREP, NUP93,
OPLAH, OSGIN1, OXA1L, PCM1, PHGDH, PSMC6, PSMD2, PSME2, PVRIG, RAB11B, RAB3GAP1, RFC2, RHOV, RPN1, SESN1, SGCB, SKIC2, SLC19A4P, SLC30A3, SLC35A1, SLC52A1, SORBS3, SPAG7, SQOR, STAT3,
STAT5B, TAOK2, TASOR2, TFDP1, TMCO1, TMEM97, TP53BP1, TRMT5, TSR3, USP14, VAV3, WASHC4, ZNF586, ZWINT, ZXDB, ZXDC
